Gene set: GJC3
Species: Homo sapiens
Database: Harmonizome dataset LINCS L1000 CMAP CRISPR Knockout Consensus Signatures
Description: gap junction protein gamma 3 (NCBI Entrez Gene Database, 349149)
Link: https://ncbi.nlm.nih.gov/gene/349149
Set type: gene perturbation
Association: gene-gene associations by differential expression of gene A following perturbation of gene B
Measurement: gene expression by L1000 assay

Increased expression (250):
HOPX, S100A8, CXCL14, TACSTD2, AQP3, GLS, MEF2C, RNASE1, ALDH1A2, CRYAB, PCNA, QPCT, CD69, TIMP3, KAZN, S100A9, GULP1, LAMP5, EMP2, CRABP2, S100A7, S100A2, KRT14, FLRT3, TYRP1,
HMGCS1, CDH11, KRT1, APOD, CEACAM6, PDZK1IP1, RNPS1, KLK5, MMP7, GATM, PTPN13, FGFR1, VCAM1, TXNDC9, HMOX1, KRT2, CST6, EDNRB, PDGFD, LYPD1, PLAT, STK10, NR2F2, DACH1, KRT17,
SETBP1, GUCY1B1, STAP2, TTC39A, HPGD, SLIT2, SNAP25, SOSTDC1, PENK, LCP1, CD34, MYO6, ABCB1, TMEM45A, CX3CL1, ZFP36L1, LIMCH1, SOWAHC, CTSA, ACP5, MELK, OPN3, F2R, PLIN2, GUSBP3,
RHOBTB3, TM4SF1, LORICRIN, PHTF2, WASF1, NDNF, SOX9, NXN, MYO5C, PPL, KLK6, IDS, KLK7, WASHC4, DNAJC12, PPP1R13B, KLF10, GSTA4, CALML5, ENDOD1, DSG1, LDOC1, NFATC3, KCTD5, BRD4,
ADAMTS1, VCL, AQP1, DYNLL1, DCT, EGR3, MSMO1, GARRE1, CYB5A, IARS2, PTGDS, TGFBR3, CRIM1, NR4A1, RAB7A, MAST4, H2BC12, EFNB2, SLC38A1, KHDRBS3, GAREM1, DSP, KCNK3, CUX1, BCHE,
PEG10, LYPD3, WLS, NEFH, MX1, KRT10, TGFBI, RAPSN, IFI44L, RGL1, LCE2B, SCNN1A, TBC1D9, GPM6B, G0S2, PCP4, SPINK2, SPRR1B, MATN2, ALOX5AP, QPRT, CAMKK2, BBOX1, SPINK5, NDE1,
FXYD2, SYT1, IFRD1, DCK, CEACAM5, LCN2, RHOB, CEMIP2, CCNG2, NPY, TYMS, TYROBP, SELE, SCGB2A2, PCSK1, INAVA, STAT6, PDGFRA, ZNF91, STAM, N4BP1, DSC1, F13A1, SLURP1, EFHD1,
CPB1, IVL, JUP, ARHGAP17, CLDN3, ADIRF, STX3, PPFIA1, PLAGL1, TSC22D2, HSPA2, TSPAN13, CLEC3B, ITGAM, ORC6, HOXC6, MYC, SCRG1, HEATR1, CREBBP, TCTA, CCNB2, PRUNE2, RAN, KLF6,
PPIC, ENG, CACNB2, VAMP8, SPRY4, SFN, L1CAM, AZGP1, LSP1, DEGS1, MCM6, ADCY9, SEPTIN10, HNRNPA0, TDG, COMP, SPP1, LY6G6C, ADAMTS3, CTSZ, GPX3, CHAC1, TYR, MTF2, SNRPB,
SPON2, ENOPH1, DEFB1, LTB, ARPP19, PRKCZ, SPRY1, LMO2, RDH11, CCN2, GATAD2A, CLDN4, ECHDC2, CDR2, NPTX1, FGFR3, TRIB3, LAMP3, H2AZ1, ATP6V0D1, ATF3, INSL3, AGR2, CRCT1, C1orf115

Decreased expression (249):
CHP1, ID1, CXCL9, IFRD2, COQ8A, SLC39A14, POSTN, CHST2, SLC16A1, F3, LSM5, IKZF1, METRN, SERPINA1, FRS2, VNN1, NT5E, MT1X, ZNF589, MT1H, MT1F, SSR3, RGS10, DLK1, F5,
CES1, PACSIN3, MT1HL1, RIDA, TCEA1, ADGRE1, NUSAP1, ADD3, MT1G, ALCAM, GCH1, DHDDS, MME, CDCA4, PLPP2, GFPT2, DEPTOR, ERAP2, SELENOW, DCXR, STC1, ACTG2, ASPN, SLC22A4, CMAHP,
PPA1, ENPEP, GTPBP8, FYB1, PLOD2, CYB561, LGALS13, LINC00623, TP53I3, SAMM50, DIAPH2, GUCY2C, DAXX, GDF3, CYP2E1, COL15A1, CD1D, TFDP2, RRAS2, NQO2, FTH1, TADA2A, NQO1, PRKCA, SLC7A7,
MT1E, STEAP3, SPOCK1, GRK5, PLAAT4, ECM2, AK4, NT5DC2, ADI1, RMND1, FRAT1, SCGB2A1, E2F2, BASP1, GRWD1, PDE8B, MNAT1, EIF4B, POU5F1P3, SRSF6, LTA4H, NACC2, ALB, ADH1C, HNRNPL,
THPO, NELL2, CA9, KYNU, TM4SF4, EIF3E, METTL18, SUCLG2, ADAM28, CAMK2N1, DPYD, RTN3, MMP12, SAT1, OPHN1, BID, GLUL, RTN1, CRHBP, DPYSL3, TAF9B, P2RY13, TDO2, GCHFR, SLC31A2,
MAN1A2, IL15, CST1, CLNS1A, MDFIC, RCN2, TERF1, ANXA6, LPXN, TAGLN2, CYP4F3, GREM1, PSMC3, EIF3L, CLEC7A, GNAQ, SHTN1, POU5F1B, FKBP5, ANKRD46, CD4, NLGN4X, WEE1, MT2A, PDZD8,
CNN2, FMO5, APOL1, ZDHHC4, DUT, ANXA10, PSMB7, APOB, SOD1, GANAB, SLC4A4, TXN, TSHR, VAV3, RETREG1, IDO1, RNASE2, TG, FRAT2, SEPHS1, NVL, PRKAR2B, ACAA1, DNASE2, AKR1C3,
PTHLH, IGFBP2, COL1A2, TFDP1, GBP1, PITX1, DMTF1, DDR2, GSTA1, IFT20, GABRP, NTS, TXNL4B, LEFTY1, ZBED5, CD3E, RPS5, ALDH3A2, LGALS3BP, DIO1, CP, INSR, PLEKHS1, DBN1, CIAO3,
RPL14, ZNF232, KLF9, CD3D, ADGRE5, IRS1, ANOS1, MFAP2, CAB39, WFS1, PDP1, VEGFA, AVEN, CTNNB1, FDX1, HINT1, TRIM13, IL2RG, RBM39, EIF5A, PYGB, HLA-DQA1, ALPL, TMEM160, PCYOX1,
ARHGEF6, CD1E, RSAD1, TCEAL2, GCAT, GATD3, RPS27L, ME2, GALNT10, EEF2, SLC35A3, TARDBP, GADD45GIP1, GPX2, IGFBP1, GOLM1, ACOX1, PEX2, SYNE3, SCO2, ENO2, LGALS2, CEMIP, CALML4
